Gene list: Implicated Tdp-43 Sustains Stmn2 GSE121569 3
Species: Homo sapiens
Database: Enrichr library RNAseq Automatic GEO Signatures Human
Study: GSE121569
Set type: genes differentially expressed between conditions of a GEO RNA-seq study

Up-regulated or higher (250):
STRA13 KRTAP5-1 SERTM2 OR7E12P ZRSR2P1 EML2 ARSA HTN3 OBSL1 KNDC1 CYGB UGT8 SSH3 ATP8B2 SNRPA1 PEAK1 FAM120A MOGS ADAM15 BLTP2 ARHGEF25 WDR24 TTYH1 MAN2A2 LHFPL2
SLX1B CYRIA DOCK10 RPH3A HES7 DIPK1B ENTR1 ARMCX4 ARHGAP26 TBXAS1 UBE2T STX2 TMT1A TLL2 MFNG SLCO4A1 ATP1A2 CACNA1H DNMT3B ABCA7 SPAG5 SCARF1 RP11-287D1.3 ENO3 OGFOD1P1
IL11RA NABP1 MPRIP KIF18B RAB15 HDHD3 FUT3 CCDC9B CALHM5 EEF2K ADCY6 SCD5 TROAP AC234582.1 BMS1P13 A1BG MICAL1 UVSSA PODXL SLC37A4 ZFYVE21 ALS2CL DZIP1L TCIRG1 SERINC2
GALNT5 ACBD4 RP11-89K11.1 PLA2R1 MICAL3 PDE4C LOXL3 ODAD1 SLC17A9 MYO7A DENND3 HAGHL SPOCD1 RASL10B SULT1A1 AL513122.1 CRACR2A PIRT RGL2 MICALL2 OLFML2B MSI2 KREMEN2 GRM4 PLXNB3
ZFHX2 TXNP6 SPTB RP11-182J1.14 KCNN3 AHNAK2 ANO7 OBSCN TSSC2 PXN SLC29A2 ERCC2 TINAGL1 PPFIBP2 KCNN1 TMEM120B GJD2 SEMA3G PDE9A RP11-95M15.2 LTBP3 FADS3 RHOF ATG16L2 FAM43A
GSDMB NT5DC2 ADCK5 FER1L4 PLCXD1 HERC2P3 MED15 MIDEAS CTD-2369P2.12 GLYCTK COL13A1 AC007192.4 NOS3 LPCAT4 NCKAP5 SMAD9 SCRN2 POLD1 SPEG THEMIS2 PHYKPL SLC35D4 RFNG THBS3 CES3
METTL3 RTEL1-TNFRSF6B PCED1A SRGAP2 MBTPS1 MBOAT7 TNNT1 VIPR1 TAMALIN PDZD7 GSE1 SUSD2 POLG SCN1A FHL1 PLK1 HK2 HMOX2 SLC17A7 RAB24 SIRAL2 TC2N TRPV2 STRA6 NTM
COL27A1 ADAMTSL5 GIPR ATP8B3 RASA4 SSPOP TRABD PLEKHA4 SOX21 SLC75A1 AMPD2 RYR1 GGT5 LRRC2 CCDC88B SIPA1 VXN DNAJB13 SARS2 CNTNAP3B WNT5A CNOT3 MTRFR INF2 TNFSF15
FTSJ1 MROH1 GALT TRIM74 NRGN EHBP1L1 NKD2 IL12A LRRC45 CARS2 PCID2 EPB41L3 MYO9B DXO TESMIN PCSK4 UCKL1 RASA4B CBS EML3 CARD19 TONSL SRGAP2B STAT2 NXPH3
ATRX LDLRAD2 WDR55 SEC14L2 MAP4K2 IRS2 KRT7 LANCL3 ADGRF5 CC2D1A WDR62 FABP7 SLC9A5 TIPE1 CALML4 TTF2 PLCH2 KCNIP2 DNMT1 CERCAM DSCAML1 PLCG1 RP3-449O17.1 ADGRB2 PPM1J

Down-regulated or lower (250):
AAR2, ABHD4, ABHD5, AC003002.6, ACKR3, ACOT1, ACOT4, ACVR1, ADCYAP1, ADD3, ADGRF2P, ADGRF4, ADO, AGPAT3, AGTR1, ALDH5A1, ARF3, ARRDC3, ARSD, ASXL3, ATG13, ATOSB, AVL9, BAAT, BBS10,
BBS4, BLMH, BLOC1S2, BNIP1, BORCS6, BRF2, BSCL2, BTD, C2orf69, C3orf38, C5, C5orf15, C5orf46, C6orf89, CACFD1, CADM1, CCDC7, CCDC91, CD200, CETN2, CHIC1, CHLSN, COA3, COL4A3, CPT2,
CREB3L4, CWC15, CXCR5, CYP4X1, DERL2, DISP1, DMAC1, DMRTC1B, DNAAF4, DNAJA4, DNTTIP2, DPY30, DRC9, DTD1, DUSP4, EAF1, ELOVL5, EMC10, ENTPD4, ENTPD6, EPDR1, EPM2A, FAM107B, FBXL22, FBXW4,
FFAR4, FLT3, FN3KRP, FNDC9, FUNDC2, FZD8, GALC, GALNT13, GATM, GLRA2, GPATCH1, GPCPD1, GPR183, GPR19, GPR27, GTF2B, H3-3B, HENMT1, HMGB2, HMGCLL1, HMGN2, HTATSF1, ICA1, IFT70A, IFT70B,
IGBP1, INPP1, IRAK3, ISY1-RAB43, ITFG1, KBTBD4, KBTBD8, KCNJ16, KCTD10, KCTD2, KDM7A, KIAA2013, KLF11, LEF1, LIPA, LRIF1, LRP11, LRRC32, LRRTM3, LRTOMT, LYRM1, LYSET, MACROH2A2, MAIP1, MARCKSL1,
MB21D2, MED20, MED29, MFN2, MGAT4C, MLF1, MMP24, MORN4, MPDU1, MRPL1, MRPL30, MTIF2, MTMR2, MYH11, NADK2, NIPAL2, NME5, NOL8, NOX4, NR6A1, NRF1, NRL, NSFL1C, OARD1, ODC1,
ORC3, OS9, PBDC1, PCLO, PCM1, PCSK1, PGAP4, PIN4, PLA2G15, PMF1-BGLAP, POLE3, POLR3GL, PPCS, PRDM4, PRKAB1, PRMT6, PRTFDC1, PTPA, QTMAN, RELN, RHBDD2, RNF40, RP11-598P20.3, RP11-73M18.2, RPA2,
RTF2, RWDD3, SCAMP3, SDSL, SENP8, SERP2, SGPL1, SGPP1, SIRT1, SLC16A14, SLC17A6, SLC25A15, SLC25A21, SLC35A4, SLC35A5, SLC43A2, SLC46A3, SLCO2B1, SLU7, SMCO3, SMIM14, SMYD5, SNAPC5, SNX8, SPARC,
SPCS2P4, ST8SIA4, STMN1, STMN2, STX18, SUCO, SULF2, SYT4, TAF9B, TBC1D13, TBC1D5, TBCEL, TCTA, TENT5A, TFIP11, TGFBRAP1, THNSL1, TINCR, TMCO1, TMEM132D, TMEM176A, TMEM198, TMEM250, TMEM42, TMEM64,
TPRG1L, TPST1, TRH, TRIP11, TSC22D3, TSG101, TTC9, TXNIP, UBE3B, UBFD1, UGT2B7, VAMP2, VMA12, VPS25, VPS4B, WDR25, WDR33, WFDC2, XXBAC-BCX105D18.9, YPEL1, ZBTB10, ZDHHC4, ZFAND2A, ZNF43, ZNF678
